Organism: Homo sapiens
Source: Enrichr library HDSigDB Human 2021
Set type: gene signatures collected for Huntington's disease research
Resource: https://www.hdinhd.org/

Genes (148):
ADGRB3, FAF1, TRIP12, PCLO, FGF14, SCG5, NRG3, DDX17, BAZ2B, DDX5, ZNF609, MEIS2, CADM2, LUZP2, PAPOLA, GRIK2, DCC, GPC6, LUZP1, ADGRV1, NCAM2, FXR1, LINGO2, SLIT1, MID1,
SPAG16, PLXDC2, GRIA4, PLCD4, CAMK2D, LRP1B, DLG2, HUWE1, GRIA2, CELF2, MDGA2, ATP1B1, RTN1, TTR, BRAF, CPEB3, MAN1A1, TP53BP1, DNM2, OGT, LRRTM4, RSRP1, NEGR1, MACROD2, EDIL3,
DACH2, PTPRD, SNAP25, SLC35F1, STRN3, GABRB1, NRF1, GALNT13, TANC2, GLIS3, CADM1, DMXL1, CRIM1, CHD2, FBXL17, PUM1, DNAH6, TRA2A, RAPGEF2, NKAIN2, PHLPP1, ARHGAP32, TNIK, SLC25A21, MAGI2,
PDE4D, UBE3A, MBD5, NAALADL2, GULP1, SSH2, SERINC1, ENPP2, DNM3, LRRC4C, CHD9, PDLIM5, ERBB4, NR6A1, NIPBL, DIAPH2, DOCK4, FUS, EP300, NRXN1, KCND2, SPATA17, LSAMP, SGCZ, SLIT2,
PNISR, SF3B1, CDC42BPA, GALNT1, PAFAH1B1, SCAPER, LRFN5, SRPK2, FRMD3, GPM6A, KANSL1, MBOAT2, PCDH7, ARL15, CFAP54, PCDH9, DENND4A, ESRRG, GRID2, CNTNAP2, KMT2E, XKR4, ADGRL3, CHUK, NPEPPS,
LIMCH1, TCF4, TTC14, PCCA, BTRC, LRRC7, DESI2, PLCE1, ROBO1, GRM7, ITCH, CDH2, NFAT5, HSPA8, TENM2, FBXL7, CTNNA2, MGAT4C, EPHA4, SRSF5, SYT1, DOCK7, CP

Gene list: Genes Up-Regulated In Ciliated Ependymal Cells Of R6/2 Vs WT PMID32681824
Study: PMID:32681824
